# CRCGN015_MCF10A_48H:N05

Organism: Homo sapiens
Source: Harmonizome dataset Carcinogenome Chemical Perturbation Carcinogenicity Signatures
Set type: small molecule perturbation
Association: gene-small molecule perturbation associations by differential expression of gene following small molecule perturbation
Measurement: gene expression by L1000 assay

naphthalene 33.1 um perturbation at 48 h in MCF10A (Carcinogenome)

Increased expression (4):
- SSBP2 (single stranded DNA binding protein 2)
- CARMIL1 (capping protein regulator and myosin 1 linker 1)
- MAP2K5 (mitogen-activated protein kinase kinase 5)
- SESN1 (sestrin 1)

Decreased expression (6):
ADI1, PSMD10, S100A8, KRT14, CSRP2, VIM
